# Satb1 KO mouse GSE17490 sample 2215

Organism: Mus musculus
Source: Enrichr library Gene Perturbations from GEO
Set type: genes differentially expressed after knockdown, knockout, mutation or overexpression of the named gene
Resource: http://www.ncbi.nlm.nih.gov/geo/

Up-regulated or higher (345):
Trappc2b, Rbm47, Nop2, Ca8, B4galt5, Klf5, Dera, Atp2b4, Serpinb6c, Fhl1, B930036N10Rik, Vmn1r-ps79, Cdkn1b, Pgm1, Cyp2s1, Itpka, Bmerb1, Sox21, Krtdap, Nfatc2ip, Nup62cl, Magohb, Itga1, Cyct, Clstn3,
Gsto1, Ddc, Rab27a, Igf2bp2, Zfp384, Cphx1, Gpc3, Grcc10, Mylpf, Dynlt1a, Emp1, Idh2, Borcs5, Acp6, Postn, Rhno1, Pccb, Gfpt2, Ube2b, Cfap144, Prdm14, Ercc4, Fbxl14, Tfcp2l1, Ybx3,
Cnpy1, Smim10l1, Slc12a7, Efhb, Nr0b1, Epas1, Slit2, 2210409E12Rik, Vmn1r139, Krt42, Lpcat3, Arpc5, Mical3, Tuba3a, Osbpl10, Eps8, Vmn1r159, Apobec3, Necap1, Ermardl2, Wdr45, AU015836, Ndufa9, Dcn, Crtac1,
Adipor2, Cox5a, Anp32a, Klra19, Parp11, Rnu1b6, Usp49, Slc25a20, Dppa3, Pdgfra, Alpk3, Nid1, Vmn1r151, Epha4, Mep1b, Lcp1, Cops7a, Rnu7, Uqcrq, Dock1, Prl2c3, Ncapd2, Sod2, Gm10670, Pex5,
Tfpi, Esrrb, D230041D01Rik, Plac8, Tas2r131, Wbp11, Rad52, Mme, Eras, Ctnnal1, Zc3hav1, Aard, Dhrs7, Cecr2, Mok, Mlf2, Crabp1, Fkbp4, Aqp3, Nanog, Gm10069, Hmces, Mcee, Vmn1r132, Camk1d,
Fam117b, Erbb3, Dstyk, Strap, Gpr19, Impa2, Duxbl1, Elovl6, Acrbp, Fam81a, Lama1, D630045J12Rik, Rad51ap1, Acacb, Vmn1r114, Xtbd1, Acsf2, Abcb6, Bcl2l13, Adap1, Zfp459, Cndp2, Lpar1, Tle5, Prelid2,
Ndrg2, Synj2, Pcolce2, Tmem254, Pla2g7, Hivep1, Slco5a1, Smad7, Ly6g6e, Ranbp17, Sparc, A2m, Crebl2, Zfp57, Nlrp4f, Elobl, Mpzl2, Atp8b2, Usp5, Cdkl3, Mboat2, Slc17a9, Bmp4, Pex13, Kif3a,
Kdm5a, Slc2a3, Cavin2, Gm9, M6pr-ps, Ucp2, Mtr, Ptpn6, Septin1, Rcor2, Pdgfa, Wnk1, Igk-V4, Nr5a2, Pygb, Sorl1, Itfg2, Grhl3, Dmtn, Ttyh2, Mrpl51, H2aj, Tigar, Entrep1, Hmgn3,
Vmn1r155, Phf11d, Zfp318, Ing4, Pvr, Ckb, D930048N14Rik, Itga9, Vmn1r142, Kif23, Uqcr11, Thy1, Mov10, Gsta4, Smim14, Epb41l4b, Gprc5a, Tek, Lbh, Sik1, Vmn1r246, Cpt1a, Sgpp1, Mindy3, Hdhd5,
Elmo2, Rel, Manea, Etv6, Tspan9, Htra1, Adam10, Nfib, Ppp2r2c, Eomes, Dnph1, Fmn2, AU018091, Ak4, Atf7ip, Ulk1, Mtmr12, Dock4, Mab21l3, Slc29a1, Klf4, Mtm1, Igfbp2, Ppp1r9b, Dusp16,
Coro2b, Bpnt1, Tex52, Lmo7, Pof1b, Dsg2, Ddx47, Mir27b, Zfp518b, Thbs2, Cdca3, Gpat3, Vmn1r93, Hykk, Bcl2l14, Pttg1, Gjb3, Lrrc34, Tpi1, Zfp566, Fam234b, Scmh1, Sar1b, Kat2b, Apoa2,
Plpp1, Cd9, Atp6v1e1, F2r, Il17ra, Khdc3, Cdo1, Snapc1, Nt5dc3, Dynlt2a3, Tmem50b, Rimklb, Map7, Cd44, Gnpnat1, Lclat1, Rnf128, Ninj1, Dpysl3, Pgap6, Gabarapl1, Mmd, Pramel7, Vmn1r152, Emg1,
Prl2c5, Bcas3, Dnajc6, Sec14l1, Plbd1, Glo1, Arl14epl, Mpp1, Ccdc77, Thbd, Erc1, Skp1, Lrp6, Slc5a3, 1700024J04Rik, Vdac1, Phb2, Fgf7, Rmnd5b, Kit, Vmn1r143, Phc1, Vegfa, Higd1a, Appl2,
Atp1b1, Ferry3, Naaa, Atp8a1, Prmt8, Brwd1, Fabp3, Rb1, Myo10, Zfp553, Upp1, Galnt11, Rcn1, Slc40a1, Sec24a, Ampd3, Tulp3, Tbx3, Hip1, Swt1

Down-regulated or lower (255):
Alyreffm9, Pcm1, Aim2, Phlda2, Ints13, Hpgd, Epb41l2, Nnt, Plet1, Fnta, Lsm4, Cog4, Nob1, Zfp600, Smarca1, Rab11fip1, Brd7, Nek1, Gm20852, Ssty1, Tmem184c, Cdyl2, Gpr50, Tango6, Rhox9,
Get3, Gm20806, Zfp580, Ufsp2, Uty, Nup93, Ddx19b, Mmp13, D8Ertd738e, Med21, Arv1, Lefty1, Otx2, Fgfr1op2, Elmod2, Igfbp3, Klhdc4, Krt18, Edc4, 4930447C04Rik, Plcg2, Oasl2, Slc7a5, Prickle1, Trir,
Txnip, Zfp979, Hnrnpd, Aff3, Prph, Ca2, Zdhhc2, Arhgef6, Adgrl2, Resf1, Nrk, Peg10, Trmt1, Kars1, Nxf7, Slc5a5, Myrf, Plaur, Scoc, Zfp617, Pde1b, Eif1ad7, Dhx38, Prss8, Fsaf1,
Dennd5b, Gm20809, Zfp1, Chd9, Zfp36l3, Igf2, Odf2l, Ppp2cb, H2bc1, Tbc1d9, Gan, Tti2, Dnmt3a, Sema6a, Zcwpw1, Dda1, Mbnl3, Krt8, Cnn1, Orc6, Pkp2, Hook3, Uba1y, Pdgfc, Krt19,
Zfp980, Sgce, Kdm5d, Herpud1, Caprin2, Rhou, Jund, Eif1ad6, Eif2s3y, Smagp, Lsm6, Nip7, Tgm2, Trappc5, Dhps, Zfy1, Vps35, Wrn, Upf3a, Etnk1, Plekha5, Amn1, Cth, Gm20865, Kat6a,
Rex2, Zfp868, Gnpat, Noazfp, Btg2, Slc7a7, Pus7l, Tnpo2, Eri1, Magea9, Gng3, 2610524H06Rik, Ergic2, Adgrf5, Atp10d, Wwc2, Zfp948, H2ac1, Ccdc91, Gab1, Prtg, Cited2, Sox4, Cfdp1, Usp44,
Arl2bp, Ca4, Gbp2, Krt7, C330024D21Rik, Vrtn, Rnf170, Kras, Pisd-ps2, Trh, Urb2, Plac1, Aars1, Zscan4b, Nav2, Rbmxl1, Gm20747, Etfrf1, Galnt6, Cdc16, Gm20815, Ldoc1, Klf7, Mir675, Cyld,
Ripply1, Sly, Spta1, Has2, Fndc3c1, Uba52, Brf2, Agtpbp1, Dcaf15, Ddx3y, Zfp869, Ssty2, Ipo8, Mrps35, Zfp882, Mir17hg, Hmgn5, Nefh, Otud4, Tm7sf3, Casp3, Klf6, Rbm34, Ddx39a, Nae1,
Bst2, Fat1, Gm20917, Ash2l, Got1l1, Champ1, Irgm1, Cdkn1c, Srsy, Sinhcaf, Tomm20, Ubxn8, Slc19a3, 2610005L07Rik, Slc27a2, Csnk2a2, Cdh1, Myb, Penk, Atf3, Rps4l, Tagap1, Satb1, Amotl2, Nt5e,
Trbv1, Hmgb2, Efnb2, Pcid2, C2cd5, Cmas, Peg3, Tex15, Timm44, Rlim, Gm20854, Atp6v1b2, Micu3, Utp4, Gtf2e2, Golt1b, Cep44, Sh3rf1, Ciao2b, Nacc1, Gap43, Nes, Bicd1, Kcnk6, Shcbp1,
Ell, Gm20831, H19, Ifi30, Gata2

Study: GSE17490
